# CSDC2

Organism: Homo sapiens
Source: Harmonizome dataset LINCS L1000 CMAP CRISPR Knockout Consensus Signatures
Set type: gene perturbation
Association: gene-gene associations by differential expression of gene A following perturbation of gene B
Measurement: gene expression by L1000 assay

cold shock domain containing C2, RNA binding.  (NCBI Entrez Gene Database, 27254)

Increased expression (249):
SSBP2, DLK1, CYP1B1, ASS1, EPCAM, NEFH, KRT19, TFPI2, HSPA1A, VLDLR, ATP6V1D, YBX3, HS2ST1, S100A11, ARG2, CHAC1, SCGB2A1, MATN2, MUC16, HMGCS1, NAV3, RCBTB2, PROM1, CYP4B1, KRT18,
RRAGA, ALDH7A1, CLDN10, PEG10, MAP7, KRT7, ITM2A, RGCC, LAMB1, APOD, KCNJ16, KYNU, MAGEA3, NEU1, DKK1, CFD, OSR2, CRISP3, DDAH1, SDCBP, MAGEA12, CLU, BCAT1, BPGM, TGIF1,
CXCL8, ABLIM1, IGF2BP3, AGAP1, MSMB, SLC2A3, NUDT9, ANXA1, COG7, NBPF10, HSPA5, AQP3, GREB1, SORL1, C3, PAPSS2, CXCL1, CLGN, KCNK3, TARS1, PLLP, ABCC4, CD55, WWC3, STC1,
DDIT3, CX3CR1, CSRP2, SCGB1D2, CPM, ARMCX2, TRPS1, SELENBP1, YPEL5, PODXL, PHIP, JAK1, SCGB1A1, COL15A1, ALDH1A3, ZNF195, SAT1, FOLR1, CD99, TMEM267, MAL, RAI2, SMARCA1, OGFRL1, SNAP25,
AKR1C2, SERINC5, PTN, SC5D, TSC22D1, CDKN1A, SLC39A8, AGTPBP1, KLK2, GALC, GPM6B, PCP4, HMOX1, KLF6, CNPY3, PDCD6, MYC, CST1, UCP2, INAVA, NKX3-1, HERPUD1, SERPINE2, NOTCH2NLA, COCH,
IER5, GNAS, ANXA3, KRT81, DNAJA1, MICB, GPC3, ASRGL1, PLPP3, MYO10, OLFM1, PBX3, FABP5, TBL1X, CCDC86, KBTBD11, NIBAN1, RET, MPPED2, PPARG, MSLN, NPTN, STX6, RETREG2, MGLL,
WT1, SGCE, BTG2, NRCAM, AGO2, SERPINB8, DEPTOR, CYP1A1, SPRY4, HSPA6, MVP, CDC16, ST3GAL1, AFP, NEBL, IFT57, CLCN4, PERP, JMJD1C, ZDHHC17, H2BC5, SLC38A1, EPB41L3, SH3YL1, CA10,
ABCG2, CHGB, HSPA8, EYA2, SGCG, SPRY1, THSD7A, RRAGD, IRS2, PEG3, MARCHF6, ST3GAL6, STXBP2, PPP1R15A, TCTA, WNK1, CHKB, ARHGAP29, LIMCH1, KANK2, PAGE4, SLPI, RBMS1, PLK2, SLC7A7,
COBL, OFD1, WFDC2, IL1R1, RAB9A, ME1, TACSTD2, TPBG, ZNF83, ZBTB10, NELL2, AZIN1, DRC8, SERPINA5, MB, PLAAT3, G0S2, MAP3K1, FRS2, TNFAIP3, ZSCAN18, DUSP10, MID1, MAP9, FKBP4,
MFAP4, DUSP4, PELO, DHRS2, TAX1BP1, TLR5, GDF15, CDKN2C, ALOX5, SLC22A4, ASPH, ATP6V1C1, ZNF165, TTN, SAV1, TULP3, GALNT14, F3, LPAR6, ZNF222, EDNRA, KL, TIMP4, DCP2

Decreased expression (249):
DNAJA3, HPGD, CA2, CXCL12, SRC, FIS1, BST2, NRN1, CDCA4, CXCL14, ISG15, JCHAIN, SERPINB5, GBP1, CLTB, DNASE1L3, MMP12, IFI44L, S100A8, DACH1, SPINK1, RNF167, EIF5A, IFITM1, MMP9,
IFI6, ADH1B, TMEM45A, PLN, ARG1, MT1E, SDC1, UGT2B15, TCN1, ADH1C, ZG16, FABP1, CLCA1, GATM, PRDX2, GPI, DIPK1A, CST3, WDR7, AKAP8, MX2, IFI30, F2R, IL1RN, F12,
VCAM1, MT1G, BRCA1, OAS2, SRGN, LST1, SLC16A1, GGH, PDLIM2, TFF1, NDRG2, SPRR1B, CLC, SLC25A11, HMOX2, PI3, CSF2RB, PPA2, LGALS4, TCF4, GSTO1, LGALS13, ASPN, TYRP1, SLAMF7,
PRMT1, PAM16, IFIT5, DCXR, MT1H, SIVA1, DKK3, H1-10, BMI1, IFITM2, FKBP1B, IFI35, KRT6B, RNASE1, C9, VKORC1, SEMA3C, HOPX, ADAM19, ENPP2, BEX1, TMED9, ALDOA, LSM2, RRS1,
UBE2L6, CYP2C9, TIMP3, ALDOB, PLAT, HSD17B2, SPINK4, ANG, NDUFA7, C1QA, MX1, IFIT3, AREG, SUCLG2, UGT2B17, NR1I2, FGFR3, ATP10B, CRIP2, PRG2, DUT, FGL2, C1R, LRBA, CALD1,
TECR, SORBS1, BCHE, HLA-DOB, FABP4, POF1B, IDH2, ACKR3, ADH5, PCYOX1L, IGFBP5, LORICRIN, TXLNA, CYP2C18, NDUFS7, CST7, ITGBL1, LEPR, GPX2, TFF3, DHCR24, JAG2, LGALS2, RPA3, TPSAB1,
GZMB, FKBP11, SLC26A3, GADD45G, HPF1, ACP5, RNASE3, THBS1, SNRNP40, PCBP4, OLFM4, NKG7, FBL, ACTN4, DEFA4, XAF1, RPL29, CXCL10, NHP2, PPIF, MT1HL1, RNASE2, GSAP, ATP5F1D, SPARC,
EGR3, MT2A, PEF1, S100A9, ERI2, HPX, CRP, ALCAM, CXCR4, FAM162A, PSMD3, RTL8C, DDX60, DSC1, UQCRC1, PCLAF, SPCS1, FEZ1, MTHFD1, MST1, IFIH1, EPHB4, DGLUCY, IFITM3, NRGN,
ECI2, PKM, KRT17, SNRNP25, KRT16, BIRC5, ENO2, ANXA10, PCK1, RAPSN, GINS1, CEP170B, LY96, TFR2, FXYD3, CXCL9, CHI3L1, MEF2C, WNT5A, DCN, ST3GAL5, IL7, MT1F, SELL, ARL2,
HMMR, H1-0, RPL36, CEACAM7, PDLIM7, EFEMP1, KLK5, EXTL2, AOPEP, FCGR2B, NPRL2, PF4, PLPBP, PAN2, HBB, CCN5, CCL19, PLA2G7, ZBTB20, SENP3, PSMB6, MACROH2A2, RNF128, PLEK

Link: https://ncbi.nlm.nih.gov/gene/27254
